Organism: Homo sapiens
Source: Enrichr library LINCS L1000 Chem Pert
Set type: genes differentially expressed after treatment with a drug or compound
Resource: https://clue.io/

Up-regulated or higher (132):
- AAK1 (AP2 associated kinase 1)
- ABI2 (abl interactor 2)
- ACSF2 (acyl-CoA synthetase family member 2)
- ADAMTS8 (ADAM metallopeptidase with thrombospondin type 1 motif 8)
- ADRA1A (adrenoceptor alpha 1A)
- ALG12 (ALG12 alpha-1,6-mannosyltransferase)
- ANKRA2 (ankyrin repeat family A member 2)
- APMAP (adipocyte plasma membrane associated protein)
- ARID4B (AT-rich interaction domain 4B)
- ASAP2 (ArfGAP with SH3 domain, ankyrin repeat and PH domain 2)
- ATXN10 (ataxin 10)
- CCDC86 (coiled-coil domain containing 86)
- CCL2 (C-C motif chemokine ligand 2)
- CDH3 (cadherin 3)
- CEP104 (centrosomal protein 104)
- CEP68 (centrosomal protein 68)
- CEP76 (centrosomal protein 76)
- CFAP68 (cilia and flagella associated protein 68)
- CHAC1 (ChaC glutathione specific gamma-glutamylcyclotransferase 1)
- CPD (carboxypeptidase D)
- DBH (dopamine beta-hydroxylase)
- DBI (diazepam binding inhibitor, acyl-CoA binding protein)
- DIPK2B (divergent protein kinase domain 2B)
- DLD (dihydrolipoamide dehydrogenase)
- DMWD (DM1 locus, WD repeat containing)
- DPF2 (double PHD fingers 2)
- DTNA (dystrobrevin alpha)
- DTX2 (deltex E3 ubiquitin ligase 2)
- DYNC1LI2 (dynein cytoplasmic 1 light intermediate chain 2)
- ETS1 (ETS proto-oncogene 1, transcription factor)
- FBXO9 (F-box protein 9)
- FOXC2 (forkhead box C2)
- GOLGA2 (golgin A2)
- GPD2 (glycerol-3-phosphate dehydrogenase 2)
- HAVCR1 (hepatitis A virus cellular receptor 1)
- HNRNPA3 (heterogeneous nuclear ribonucleoprotein A3)
- HSPA1L (heat shock protein family A (Hsp70) member 1 like)
- HTR5A (5-hydroxytryptamine receptor 5A)
- HUNK (hormonally up-regulated Neu-associated kinase)
- HUS1 (HUS1 checkpoint clamp component)
- ICAM2 (intercellular adhesion molecule 2)
- ID4 (inhibitor of DNA binding 4)
- IDUA (alpha-L-iduronidase)
- IFNGR1 (interferon gamma receptor 1)
- IFT81 (intraflagellar transport 81)
- IGF1R (insulin like growth factor 1 receptor)
- IGFALS (insulin like growth factor binding protein acid labile subunit)
- IGHM (immunoglobulin heavy constant mu)
- IGHMBP2 (immunoglobulin mu DNA binding protein 2)
- IGKC (immunoglobulin kappa constant)
- IL13RA1 (interleukin 13 receptor subunit alpha 1)
- IL16 (interleukin 16)
- INPP5B (inositol polyphosphate-5-phosphatase B)
- INTS9 (integrator complex subunit 9)
- IQGAP1 (IQ motif containing GTPase activating protein 1)
- ITCH (itchy E3 ubiquitin protein ligase)
- ITGA2B (integrin subunit alpha 2b)
- ITGB1BP1 (integrin subunit beta 1 binding protein 1)
- ITPR1 (inositol 1,4,5-trisphosphate receptor type 1)
- JMJD7 (jumonji domain containing 7)
- JUN (Jun proto-oncogene, AP-1 transcription factor subunit)
- KAT8 (lysine acetyltransferase 8)
- KATNA1 (katanin catalytic subunit A1)
- KBTBD2 (kelch repeat and BTB domain containing 2)
- KDM4A (lysine demethylase 4A)
- KDM5B (lysine demethylase 5B)
- KIF22 (kinesin family member 22)
- KNG1 (kininogen 1)
- LMO4 (LIM domain only 4)
- LPCAT4 (lysophosphatidylcholine acyltransferase 4)
- MAP2K2 (mitogen-activated protein kinase kinase 2)
- MARS1 (methionyl-tRNA synthetase 1)
- MEIS3P1 (Meis homeobox 3 pseudogene 1)
- MIA2 (MIA SH3 domain ER export factor 2)
- MLEC (malectin)
- MRM1 (mitochondrial rRNA methyltransferase 1)
- MS4A12 (membrane spanning 4-domains A12)
- MSX1 (msh homeobox 1)
- MT1G (metallothionein 1G)
- MTHFD2 (methylenetetrahydrofolate dehydrogenase (NADP+ dependent) 2, methenyltetrahydrofolate cyclohydrolase)
- MTMR7 (myotubularin related protein 7)
- MYCBP2 (MYC binding protein 2)
- NBR1 (NBR1 autophagy cargo receptor)
- NCR3 (natural cytotoxicity triggering receptor 3)
- NPEPL1 (aminopeptidase like 1)
- NPRL3 (NPR3 like, GATOR1 complex subunit)
- NRG1 (neuregulin 1)
- NRXN2 (neurexin 2)
- NUDT21 (nudix hydrolase 21)
- OTUB1 (OTU deubiquitinase, ubiquitin aldehyde binding 1)
- PATJ (PATJ crumbs cell polarity complex component)
- PBX1 (PBX homeobox 1)
- PCBD1 (pterin-4 alpha-carbinolamine dehydratase 1)
- PCNA (proliferating cell nuclear antigen)
- PEBP1 (phosphatidylethanolamine binding protein 1)
- PGAM1 (phosphoglycerate mutase 1)
- PHKA1 (phosphorylase kinase regulatory subunit alpha 1)
- PLCE1 (phospholipase C epsilon 1)
- PMEPA1 (prostate transmembrane protein, androgen induced 1)
- POLR2I (RNA polymerase II subunit I)
- PPFIBP2 (PPFIB scaffold protein 2)
- PPIA (peptidylprolyl isomerase A)
- PPIC (peptidylprolyl isomerase C)
- PPP2R5B (protein phosphatase 2 regulatory subunit B'beta)
- PRC1 (protein regulator of cytokinesis 1)
- PRDM1 (PR/SET domain 1)
- PRPF18 (pre-mRNA processing factor 18)
- PRPSAP2 (phosphoribosyl pyrophosphate synthetase associated protein 2)
- PWP1 (PWP1 homolog, endonuclein)
- REEP4 (receptor accessory protein 4)
- RPA1 (replication protein A1)
- RREB1 (ras responsive element binding protein 1)
- SEC63 (SEC63 protein translocation regulator)
- SOS2 (SOS Ras/Rho guanine nucleotide exchange factor 2)
- SYNRG (synergin gamma)
- TAF4 (TATA-box binding protein associated factor 4)
- TANC2 (tetratricopeptide repeat, ankyrin repeat and coiled-coil containing 2)
- TAOK2 (TAO kinase 2)
- TBC1D1 (TBC1 domain family member 1)
- TBC1D9B (TBC1 domain family member 9B)
- TJAP1 (tight junction associated protein 1)
- TM4SF1 (transmembrane 4 L six family member 1)
- TMEM109 (transmembrane protein 109)
- TMEM230 (transmembrane protein 230)
- TPI1 (triosephosphate isomerase 1)
- UBR7 (ubiquitin protein ligase E3 component n-recognin 7)
- USP15 (ubiquitin specific peptidase 15)
- WSB1 (WD repeat and SOCS box containing 1)
- YME1L1 (YME1 like 1 ATPase)
- ZNF362 (zinc finger protein 362)
- ZNF821 (zinc finger protein 821)
- ZWILCH (zwilch kinetochore protein)

Down-regulated or lower (70):
ABCD3 ABHD5 ACO2 ADCK2 ADCY2 ADGRB3 ADPRH AGL ALPK3 AP1S1 APBB2 APOC4 ARHGAP25 ARRB2 ARTN ASAP3 ASGR2 ATP9A ATRX B3GALT1 BABAM2 BCAT1 BCL7A BMP2K BNC2
BRCA2 BTC CALM1 CAPRIN1 CASP10 CCDC92 CEP85 CIB2 COL8A1 DENR DEPDC5 DHRS12 DHRS2 DRD1 EEF1G EPHA3 ERG ESS2 EVA1B FAHD2A FKBP4 FMO2 GDI2 GOLPH3L HADHA
HADHB HCG4 IKBKE IL1R1 JADE2 MTCL1 PLXNA1 PPP2R5A PTGS1 PUM2 PVRIG RAB27A SIKE1 SLC22A1 SMYD3 SOX4 SSTR3 TNFRSF4 WDR26 ZSCAN12

Gene set: CPC016 A549 6H-cabergoline-10.0
